# Cytarabine_NCI-H1792

Organism: Homo sapiens
Source: Harmonizome dataset Tahoe Therapeutics Tahoe 100M Perturbation Atlas
Set type: drug perturbation
Association: gene-drug perturbation associations by differential expression of gene following drug perturbation
Measurement: gene expression by RNA-seq

Cytarabine perturbation in NCI-H1792 cell line (Tahoe Therapeutics)

Increased expression (100):
RICTOR, CXCL8, ATP13A3, FAM13A, MEF2A, OGA, NGLY1, UBA6, PARP8, SPAG9, AKAP12, WAC, CNOT2, NEDD4L, HELZ, RAB8B, UBR5, TRIO, GOLGA4, USP3, FN1, KMT2C, ITCH, PIK3C2A, PIAS2,
ANKRD11, PARD3, USP34, MYO1B, YEATS2, KDM3A, FHIP1A, PDK3, KDM2A, CAMK1D, RBPJ, SDK1, ZNF292, ESYT2, ABCA1, RAP1B, FMNL2, RUNX1, WSB1, EEF2, NFAT5, SERPINE1, PPFIBP1, RABGEF1, SRP54,
KLF7, ZEB2, GRB10, ADAM17, MAP4K4, FLNB, ZFAND3, MMAB, RAB1A, HERC3, UBE2O, SMAD4, CDC73, BHLHE40, PJA2, CTNNBL1, ITPR1, DENND4A, AMPD3, NPC1, RPS6KA3, PICALM, KTN1, CERT1, INSIG2,
RAB6A, STAM, SLC41A2, FBXL13, CD109, ARHGAP12, ADD3, MAP2K1, MAP3K2, EPS8, MARCHF6, SMURF1, TBC1D15, TNKS, WDR45B, SETD5, YME1L1, TRPM7, RNF149, RNF145, CCNY, STRN3, FOXJ3, RAI14, PNISR

Decreased expression (100):
GAPDH HSP90B1 PDE4D CD55 FTL P4HB SIPA1L1 HSPA5 PCBP2 ASPH MT2A PTMA PITPNC1 GLCCI1 VIM HDLBP NAMPT NRG1 TMSB10 NHS SOD2 RPS19 IMMP2L LDHA YBX1
GFPT2 RPS24 EFNA5 GPRC5A RPLP1 CANX RAD51B PHLDA1 MAGI2 FTH1 HMGA1 EGR1 MARCKS RPLP0 STC1 AGAP1 LRMDA BASP1 GRAMD1B DDIT3 ZSWIM6 FAM20C PNRC1 LOC112694756 FBN1
RPS6 CSGALNACT1 PAPPA NTN4 EDIL3 H1-0 LRP1B TFPI YBX3 B2M NDRG1 IGFBP3 COXFA4L3 SCD PSD3 R3HDM2 KYNU INTS6 ATXN1 RPL11 TM4SF1 MAML3 APLP2 EXT1 VEGFA
RPL19 OS9 UBC WDPCP SYAP1 ETV6 RPL7 HDAC4 RPL23 TXNRD1 NCOA7 LOXL2 TOP2A HSP90AA1 HIVEP2 RPS21 GPCPD1 RPL35A PMEPA1 RPL9 DPYD ZNF385D GFPT1 TMEM263 H3-3B
